# SUPT7L

Organism: Homo sapiens
Source: CM4AI KOLF21J CRISPRi Gene Perturbation Atlas, Harmonizome

Up-regulated genes (249):
GOLM2, BSX, DLX3, ADCY4, ARF3, LYZL4, CCDC42, RNF122, TMEM126B, ITGAD, CLRN1, UCN2, TLR4, GALP, SLC12A3, LOC124900192, GRAP2, ZBED6, KBTBD12, MAP3K19, GLYATL3, MISP, ASCL4, NCF2, SERPINC1,
ALG12, SCARA3, MANEA, WASHC1, H1-2, SERPINA10, LOC124909439, OCM, UBXN7, CCR6, FAM3D, SLAMF1, ANKLE2, OTOS, PCDHA7, ATOH1, LRRC72, PAPOLA, MMEL1, ALB, KIAA0825, AKR7A2, CNTF, LVRN, ARHGAP33,
GJB6, ENTHD1, KDM3B, HHIPL2, H2BC11, CYP26C1, IGIP, CFAP107, TLL2, CNTFR, SVOP, NTM, MGAT2, OXSM, RASD1, FLNB, ERP27, SF3A1, DACT2, DNTT, RAB3B, STAM2, ATOH7, ASB12, EGF,
GOLGA7B, DYTN, KLRD1, TP53RK, OLIG2, PCDHA3, SLC46A3, OAS2, SHE, NT5DC4, RBM18, PPBP, PLOD2, UBFD1, SOX30, PROS1, CREB3L3, OR2A1, ACSL5, LBX2, ABCA6, BIN2, LY6L, CTSS, SLC6A7,
EFCAB9, PPIP5K2, MRPL36, CDC42EP3, BTG4, HES3, MAGEA2B, TDRD10, FYB1, LEFTY1, C2orf69, PVRIG, ARHGAP29, SLC5A7, TXNL4B, PHF1, OLFM4, OR51Q1, SNRNP70, IMPG1, PFN4, GJA3, HDC, CD200R1L, ATP6V1B2,
TUBA3D, MAGEB6, KIF5B, B3GNT3, FPR1, POTEI, COL20A1, FMN1, CHRNA6, LY9, PDP1, CDKN1B, CD226, GEMIN8, RNF212, C2CD4B, DMGDH, ST3GAL6, GPC6, LHX5, IFIT5, SPATA22, GLYATL1B, SIX3, BARX2,
NPHP1, TSPAN1, CALD1, STYXL2, OR51I2, ASPNAT, DYRK1B, STK3, OPN5, SCN3A, TLDC2, LY6G5C, FGF10, SLC11A1, ARHGDIA, ADGRF5, CCNK, ART1, TSHZ1, NPR3, CENPA, RAD21L1, OR5AN1, FAM237B, FIMP1,
FAM177A1, BPIFB1, TMPRSS7, MCIDAS, SULT1B1, OSTF1, UBL3, CD274, OR6F1, TMPRSS11E, WFDC9, C1orf87, NLRP6, S100Z, ANP32B, GPR55, TRIM11, EPB42, SCIN, LRRIQ4, DCP1A, REEP2, SLC25A31, H2BC13, CLCA4,
DNAJC22, HABP2, PRR29, SPAG9, LRRC58, KLHL35, FGFBP1, NANOGNB, ARPP21, TMEM215, AMER3, C16orf89, CRLF2, BNIP1, IRX4, SNAI2, SLC22A9, HUS1B, CTSF, C6orf89, TAS2R40, E2F8, MMP3, LRRN4CL, LRRC31,
SH2D6, ADAMTS5, NATD1, DGCR6, RNF222, KLF2, FAM162B, OSGIN1, LYZL2, PCDHB1, CORO2B, CIB4, UFM1, CIB3, KLLN, TMPRSS15, ALS2, LGSN, OOSP3, GRAP, TSPAN32, HSD3B2, SHISA8, SCNN1D
